# Famciclovir-1200 mg/kg in Saline-Rat-Liver-3d

Organism: Rattus norvegicus
Source: Enrichr library DrugMatrix
Set type: genes differentially expressed in rat or human cells and tissues after a compound
Resource: https://ntp.niehs.nih.gov/drugmatrix/

Up-regulated or higher (223):
Rps20 Pemt Pianp Pbld1 Cops4 Herpud1 Ssna1 Slc39a4 Lmbrd1 Mrps12 Mrpl28 Srm Adora3 Mdh2 Pold4 Selenow Snx3 Nlgn2 Sc5d Ptpn21 F5 Ctsh Pyroxd2 Cstb Ppa1
Tmem14c Mrps16 Micos10 Pnp LOC679725 Psmb7 Psmb4 Nptxr Sf3b2 Rpl10a Tsen34 Acox2 Kgd4 Bri3 Glod5 Slc25a10 Dynll2 Pfdn1 Atp5mc3 Pah Ghdc Ndufb8 Psmd2 Hacl1 Rps19
Cks1b Serpina3c Glyatl2 Txn1 Mrps5 Nfe2l2 Smad5 Glul Pccb Alb Mgat3 Stmp1 Mrps23 Ephx1 Polg2 Tacr1 Ppp4r3a Mat2b Sar1b Gstt3 Cldn3 Ndufa5 Papss1 Perp Gc
Babam2 Bpnt1 Jagn1 Chst10 Ibsp Araf Rps10 Slc37a4 Vps51 Sec23b Mrpl17 Uba2 Csad Manf Apoc1 Eif2s2 Ndufb11 Mmp2 Gsta2 Nedd8 Fam98a Hmga2 C5l1 Fmo1 RGD1564906
Copa Stat3 Hadhb Abcb6 Pld2 Ubl4a Ufsp2 Mrpl30 Rmp24 Rnf128 Pecr UGT1A6 Dnajb9 Gamt Urod Tmem256 Rad23b Wdr12 Cpt1a Sds C18h18orf32 Tmem218 Lig1 Inhbe Coa5
Rbis Scarb1 Cyp3a23-3a1 Tmed7 Mcee Psme1 Stap2 Selenof Emc2 Slc22a18 Yipf1 Clcn1 Prpsap2 Cmbl Akr7a3 Pkp2 Tmem50a Ube2f Vps29 Dhrs1 Mien1 RGD1565157 Stt3b Slc38a3 Ahcy
Sert1 Grpel1 Acaa1b Capn6 Churc1 Pfkfb1 Tmem205 Fkbp11 Smim14 Serpina3n Serf2 Cox18 Decr1 Cideb Mrpl16 Atp5f1d Phpt1 Pnpla2 Fcf1 Pgk1 Asgr2 Ivns1abp Pabir1 Tmem97 Nit2
Scn4a Hsd17b2 Dclre1a Rpl12 Popdc2 Atp5mc2 Pebp1 Tmed10 Tns1 Capn15 Faap24 Cmc1 Ndufs7 Eif2s1 Vdac2 Tcp1 Pgap6 Fam111a Wfdc2 Zfhx4 Rarres2 Cpb2 Enpp2 Cox14 Jade1
Cib1 Polr2i Pacsin3 Bzw1 Isca2 Cdc42 Kmt2b Tram1 Rcl1 Dusp2 Eif4a1 Banf1 Fmo5 Gys2 Bnip3l Fhit Trappc13 Tmem134 Phb2 Cyp3a18 Itpa Ankrd46 Acaa2

Down-regulated or lower (377):
Acsl4, Dynlt3, Cyp2c22, Serpind1, Rbp1, Acads, Akr1c14, Pitpnb, Tubb4b, Rpl32, Nrep, Pigr, Oas1k, Chka, Pdia3, Kmo, Maob, Atp5mc1, Asgr1, Itih3, Mrps30, Ndufv2, Tmem150a, LOC685548, Comt,
Pdia5, Ndufb10, Gstm1, Gsta3, Apcs, C1s, Apoa5, Pxmp2, Mrps7, Esd, Pnrc1, Cox7b, Psma5, Lcat, Cs, Gbe1, Fh, Dpm2, Abcc2, Hsd17b6, Apoa1, Aspg, Adi1, Creg1, Atp5f1c, Khk,
Zfp36l1, Sccpdh, Irf2bpl, Rack1, Nubp1, Vps4a, Slc16a1, Cfi, G0s2, Hnrnpm, Shfl, Rpsa, Enpep, Fasn, Kdelr2, Ugp2, Tmem135, Furin, Hspa5, Cp, Slc27a2, Rpl6, Atp5f1a, Hibadh, Rbm39,
Trir, Mrpl41, Rpl10, Clpx, P4hb, Serpina10, Hhex, Csrp1, Serping1, RGD1565889, Btg2, Mgst1, Spp2, Sult2a1, Ndfip1, Mpc1, Ehhadh, Marchf6, Hp, Plg, Ctsc, Sumo3, Apoe, Ebp, Gck,
Lypla2, Psme2, Acss2, Adtrp, Dnase1l3, Iah1, Cpn1, Akr1d1, Vtn, Pex13, Tyrobp, Dab2ip, Cbs, Sypl1, Nme2, Pts, Fcna, Gnmt, Azgp1, Rbm25l1, Phlda3, Rida, Pkdcc, Prdx1, Proc,
Aox1, Cd74, Enpp3, Cyb5a, Agpat2, Mrpl27, Pon1, Atosa, Fgfr2, Ssr3, Orm1, Ybx1, Cavin3, Rpl29, Nit1, Pacc1, Rnase4, Aldh6a1, Adh1c, Rps3a, Chdh, Itm2c, Fabp7, LOC120102456, Tmed2,
Bmal1, Fetub, Ccdc47, Cept1, Hao2, Aadac, Prodh1, Uqcrh, H1f0, Macrod1, Wbp1l, Crot, Sub1, Uqcrc2, Fbxo9, Chpt1, C1qb, Cycs, Cyp1a2, Hnrnpk, Map2k5, Slc22a7, Cyp7a1, Pttg1ip, Cox5a,
Pon2, Abcc6, Clec4f, Echs1, Tsc22d1, Vegfa, Pdia4, Cisd1, SULT1C1, P2ry2, Pck1, Clybl, Cyp2c11, Cd14, Mrfap1, Retsat, Etfb, Shmt2, Prdx4, Sigmar1, As3mt, Psmb9, Slc25a3, Ccl6, Fermt2,
Rcbtb2, C4bpb, Tst, Fbp1, Morc3, C3, Vdac3, Myh9, Aadat, Abcb11, Ppp2cb, Ccdc80, Vkorc1, RGD1561181, Selenop, Ctsl, Agt, Nr1h3, Nudt4, Dstn, Ces1c, Tsku, Helz2, Acly, Sdc2,
Cdh1, Adra1b, Otc, Fth1, Psmd4, F10, Park7, Baat, Sod1, Cyp2e1, Agxt2, Fgb, Ldhal1, Adipor2, Psmb3, Enpp1, Rpl39, Gk, Tent2, Ugt2b15, Nt5e, Dmgdh, Ndufb7, Eif5, Itih4,
Cyp4f6, Chtopl1, Kank1, Fbxw5, Ang, C4bpa, Aif1, Gls2, Pgrmc2, Txnip, Anapc11, Cyp2f4, Rps17, Crem, Fcgrt, Mtarc2, Cpq, Dgat2, Msmo1, Atp5po, Hrg, Tmem183a, Tmem176a, Os9, Rps11,
Hspa8, Gckr, Tollip, Tat, Serpina3m, Tm4sf4, Lipc, Srd5a1, Calm2, Ca3, Adss2, Hal, Sult1a1, Canx, Lamp2, Lypla1, Eef2, Plaat3, Fahd2a, Gjb1, Ftcd, Cyp51, Insig2, Scp2, Plbd1,
Bcas2, Acsl1, Cdc50a, Slc25a25, LOC120101643, Acta2, Tbce, Grhpr, Fabp1, Slco1a1, Man1a1, Ddx6, Acadl, Slc6a13, Ephx2, Rps8, Cyp2c6, Mat1a, Hmgcs1, Kynu, Osgin1, Psmc1, Dpp4, Raly, Terf2ip,
C10h5orf15, Amacr, Prelid1, Lman1, RT1-Da, Ethe1, Stac3, Stard10, Adamts1, G6pc1, Npm1, Ppp1r3c, Rab38, Ece1, Lrp1, Gdi2, C1qc, Ldha, Acox1, Mxd4, Tpt1, Fyttd1, Chchd3, Cth, Depp1,
Aldh3a2, Avpr1a, Sparc, Rnaset2, Pcbp1, Sult1e1, Carhsp1, Mag, Psma4, Wsb2, Mal2, Mtarc1, Pgrmc1, C1qa, Ctss, Commd10, Acyp1, Cxcl12, Mrps25, C1h9orf85, Lrpap1, Tmem53, Nipsnap3a, Ankrd13c, Dcxr,
Alcam
